Organism: Mus musculus
Source: Enrichr library RNAseq Automatic GEO Signatures Mouse
Set type: genes differentially expressed between conditions of a GEO RNA-seq study

Up-regulated or higher (250):
E130308A19Rik, Adamts7, Fbn2, Col27a1, Dact1, Glt8d2, Flt3l, Il17rd, Spats2l, Cers4, Tril, Cr2, Gja6, Nat8f7, Gbp4, Gm13579, Neto2, Slco5a1, Strbp, Gm14418, Arhgap20, Gm16331, Matcap1, Art4, Tek,
Gm16574, Slit2, Wnt5a, Tpgs2, Niban3, Pcdh17, Ctnnd2, Vamp1, BC028528, Angptl1, Cep192, Skida1, Tbxa2r, Adam12, Zfp467, Nkain1, Magi3, Atp13a4, Ncald, Esr1, Igf1, Gm8668, Chst2, Gm26937, Ddc,
Trpc3, Mef2c, Cybrd1, Nr3c2, Gsg1l, Ablim2, Gm26509, Ca8, Plxnc1, Cd1d2, Hcn2, Gm14412, Npy1r, Gm34139, Ptpn4, Gm15812, Gm17229, GM10722, Eml4, Dnmt3a, 4930447A16Rik, Prex2, Tnxb, Sox4, Mest,
Gm11282, Cdh2, Atp8b5, GM17528, Akr1c19, Nup210, Hacl1, Tmem45a2, Rimklb, Ctsq, Ccn4, Gm16558, Tet1, Rtp3, Zfp536, Apln, Alms1, Prdm8, Gkn3, Gm10549, Bank1, Gm19065, Ghr, Scube2, Lmntd1,
Igsf10, Adamts10, Adrb3, Gm15712, Btf3-ps14, Lzts1, Prrg1, Negr1, Fcer2a, Lrrn3, Acsbg2, Gxylt2, Frem1, Rorc, Zfp974, Usp13, Zfp663, Clca3a2, Fam171a2, Cd55b, Slc8a3, Steap3, Apol7c, Nat8f3, Gal3st2,
Tmem233, Fchsd2, Ralgps2, Robo2, Col6a6, Scn3b, Agmo, Gm7985, Mmrn2, Syn2, Hmcn1, Homer3, 5730596B20Rik, Mgp, Gata3, Amot, RP23-211B19.3, Nxpe4, Kcnb1, Nrep, Fancc, Tlr12, Tmem26, Ccnd2, Lmx1a,
Nxpe2, Pcdhga2, Tfrc, Hoxa3, Gm20696, Tmtc4, Gm3267, Ppp1r9a, Alms1-ps2, Antxr2, Adam7, Bcl11a, Tppp, Ca2, Tll1, Fanci, Sox11, Prss35, Frem2, Alms1-ps1, Carinh, Hhip, Kcnb2, Gm14861, Lrat,
Adgrg6, Tnfrsf11b, Zbtb37, Prtg, Mettl24, Rs1, Phlpp2, Angptl2, Cldn34c1, Brca2, Slco1a1, Epb41l3, Ephx3, Zfp39, Angptl7, Pik3r3, Mex3b, Ackr4, Rbm4, Tmem200b, Chst3, Vangl2, Gadl1, Stard4, Gm28693,
Pcdhgb4, Gm14410, Shisa2, Ark2c, Rbl1, Ripply3, Nr2e1, Kit, Or52a24, Tmem229b, Cys1, Hoxa4, Vsnl1, Cst8, Gm5706, Cdkl5, Gna14, Atg16l2, Gimap4, Gm17797, Cpsf6, Gm14977, Nr3c1, Fat4, Gm14741,
Smo, Tnfsf10, Pde5a, Gm3257, D430041D05Rik, Dnah8, Bmp3, Maco1, Slc35f1, Golm2, Gm14391, Nat8f5, Ccn5, 1700025G04Rik, Txndc16, RP23-316L10.2, Hlf, Gm9930, Ifit3b, Vps13a, Maoa, Gm14296, Havcr1, Ttc3, D430019H16Rik

Down-regulated or lower (250):
S100a11, Pkm, Hhipl1, Aicda, Mcl1, Klhl2, Slc24a3, Lilrb4b, Unc119b, Lilrb4a, Glipr2, Zbtb42, Pim3, Cox6a1, Cd164l2, Fyb1, P4ha2, Krt80, Tlr13, Fah, Fst, Tinagl1, Pnrc1, Prex1, Trpm2,
Fam3b, Itgb2, Atoh8, Padi4, Lpl, Il6ra, Ube2g2, Notch2, Atp6v0d2, Abhd15, Tle3, Selenbp1, Mmp9, 2510039O18Rik, Pram1, Cd300lf, Atf4, Fosl2, Laptm5, Csf3r, Csf2rb, Slc2a3, Vps37c, Actr1a, Arid5a,
Myof, Gadd45a, Tnfsf14, Adamts15, Tuba4a, Gpi1, B4galt3, Spi1, Rps2, Mafk, Tgfbi, Snx18, Lamc3, Atp6v0a4, Tmem154, Junb, Nlrp12, Slfn4, Ubap1, Cyp8b1, S100a8, 6430548M08Rik, Selplg, Wbp1l, Acp3,
Mcemp1, Sulf2, Tal2, Rnf39, Rplp2, Tspan11, Trim30b, Fmnl1, Stt3b, Pla2g7, S100a9, Rbm42, Tspan5, Ptgs1, Cyp4f18, Bst1, Susd6, Liph, Tmem115, Pdpn, C5ar1, Rnh1, Relt, Tmed10, Cstdc4,
Slc37a1, Sema7a, Slc25a5, Naxd, Spatc1, Slc3a2, Adam8, Glipr1, Entrep1, Fgl2, Eif4g3, Ccr1, Lvrn, Tpd52, Wfdc18, Ism1, Clec4e, R3hdm4, Siglece, Bcl2l1, Nanos1, Msrb1, Asprv1, Lmo4, Lgals3,
Atp1b1, Tacstd2, Grina, Gsr, Map3k3, Ecm1, Ms4a8a, Itgam, Gm10241, Galnt15, Nfil3, Nckap1l, Vapa, Clec4d, Gm8459, Syk, Cldn3, Gapdh, Cxcr2, Pcx, Adss1, Nuak2, Pirb, Klf5, Pstpip1,
Ampd3, Alox5ap, Prr13, AB124611, Cap1, Gm9531, Taldo1, Slc16a14, Capn2, Eepd1, Tyrobp, Kctd10, Mocos, Sell, Gfra1, Tuba8, Slc7a8, Tmem43, Celsr3, Tmem38b, Tnfrsf21, Ccl6, Fbxw8, Adipor1, Abi3,
Cdh23, Kcnj15, Cd84, Tlr6, S100a6, Gjb6, Mxd1, Tmed2, Iqgap2, Ugt1a7c, Atp6v0c, Slfn1, Hspb8, Rfk, Cd300ld, Dedd2, Drap1, Gda, Tspo, Hcls1, Fcgr3, F5, Gm8237, Akr1c14, Rab27a,
Picalm, Nfam1, Arhgef37, Dhrs9, Nhsl3, Furin, Eif1, Arl11, Ctsh, Anxa11, Jaml, Agfg2, Cebpb, Arhgap26, Adipor2, Cttnbp2nl, Preb, Foxd4, Plp2, Stfa2l1, Rin3, Cox4i1, Retnlg, Mefv, Dapk1,
Arf1, Lrg1, Atp6v1g1, Gcnt1, Fxyd5, Atp5f1a, Pygl, Zfp36, Cebpd, Ubc, Il13ra1, Cd33, Anxa2, Cdc42se1, Hdc, Ncf2, Ubb, Hp, Scgb3a1, Hopx, Slc43a2, Slc22a4, Zbtb7b, Pde1b, Atp1a1

Gene list: Ventilator-Induced Lung Injury Animal GSE120080 1
Study: GSE120080
